Gene set: Silychristin
Species: Homo sapiens
Database: Enrichr library LINCS L1000 Chem Pert Consensus Sigs
Set type: genes differentially expressed after treatment with a drug or compound
Resource: https://maayanlab.cloud/sigcom-lincs/#/Download

Up-regulated or higher (245):
ADAMDEC1, ADAT1, ADO, AFP, AIM2, AK4, AKR7A2, ANKRD10, ARMCX1, ARMCX6, ASRGL1, BAD, BHLHE41, C3, CA2, CALD1, CALML4, CANT1, CCDC86, CCL19, CCL5, CCNB1, CCR2, CCR5, CD36,
CDCP1, CFH, CHFR, CHGA, CHGB, CHMP2B, CHN2, CHP1, CLEC11A, CLEC7A, COL16A1, COMMD9, COTL1, CPQ, CPVL, CRABP1, CSTA, CTSK, CTSW, CX3CR1, CXCL11, CXCL13, CXCL14, CXCL9, CYBA,
DCN, DCTPP1, DDX21, DLK1, DMD, DNMT3A, DPP4, DPYD, DPYSL2, DSP, EGR2, EGR3, EHF, EIF5A, ELF5, ENO2, EOGT, F2R, FA2H, FABP7, FASN, FEN1, FGL2, FXYD3, FXYD6,
FYB1, FZD5, GABRP, GALNT3, GAS1, GASK1B, GCH1, GCNT3, GMDS, GOLGA8A, GOLGA8H, GPX2, GRAMD2B, GYG2, GZMA, GZMK, HDAC9, HHEX, HLA-DQA1, HLA-DQB2, HLA-G, HNMT, HOPX, HOXA10, HSD17B2,
HSPA8, IDO1, IFRD2, IL17RB, IL32, INSM1, IPO5, IRF8, ISG15, ISLR, ITGAM, ITGB4, ITM2A, ITPRID2, KCNJ16, KCNK5, KCTD12, KLF10, KLHL21, KRT14, KRT17, KRT8, LGALS2, LGALS3BP, LGR4,
LIPG, LUM, LY6E, LYN, LYZ, MAF, MARCKS, MBP, MFAP5, MGAT2, MRPL15, MS4A6A, MSMB, MUC5B, MX2, MYBPC1, NAAA, NAP1L3, NDN, NEFH, NHERF1, NKG7, NPY1R, NUAK1, OGN,
P2RY14, PARM1, PCLAF, PCNA, PCSK1N, PDGFRL, PDZK1, PEG3, PGAM1, PHLDA2, PIP, PITPNC1, PLCXD1, PLEKHB1, PLEKHJ1, PLOD2, PNMA2, POSTN, PPIF, PRDX4, PRKACB, PRKCQ, PRNP, PROM1, PRR5L,
PSMA7, PTGER4, PTHLH, PTPRN2, RAB29, RAP2A, RASSF4, RELN, RET, RGS4, RNASE6, RRM1, RRM2, RTN3, SAMD4A, SCG2, SCG5, SCGB1D2, SCPEP1, SELENOW, SERPINA1, SERPINB5, SERPINF1, SEZ6L2, SFN,
SFRP1, SGPP1, SIDT2, SLC17A6, SLC4A4, SMC1A, SNAI2, SNAP25, SOAT1, SPARC, SPINT2, SRM, SSPN, ST18, STMN2, STS, TCEAL2, TCN1, TENT5A, TF, TFF1, TFF3, TGFA, THBS1, THBS2,
TIGAR, TIMM13, TIMM9, TMED3, TNFRSF25, TOR4A, TOX3, TRAPPC3, TRIM2, TRIM36, TSPAN8, TXNDC9, TYMS, UAP1L1, VOPP1, VPS35, WFDC2, ZNF274, ZNF652, ZWINT

Down-regulated or lower (241):
TSC22D2, APOLD1, TMEM14A, ITGA5, CEACAM6, ALOX5, GLUL, VAT1, TPD52L1, VSIG4, ZBTB18, GSTA4, OGA, UCHL1, MRPS16, NUMA1, NPY, SFTPD, MMD, TNFRSF21, NCOA1, CYP2C8, HPCAL1, COL18A1, CYP4B1,
RNF167, CIT, TCL1A, TERF2, COLEC12, ADGRE5, RHCG, CRISP3, TDO2, BTG3, AUTS2, POPDC3, ARHGEF12, CRNN, COQ8A, BLVRB, GAB2, SLC38A1, BLNK, LYPD1, DLX5, TGFBI, CFI, FGG, LEPR,
AQP1, PRRC2B, EPHB2, SERPING1, EMX2, WWC3, VWF, IL13RA2, LEF1, TPSAB1, CADM1, PPBP, CAV2, ELN, RGCC, RAB11FIP2, CD55, TNNT1, KIF14, CRYBG1, MPP1, CSGALNACT1, STK26, AK1, TESMIN,
SLPI, RAD23B, RNASE1, GPM6A, CPA3, PGGHG, F13A1, PDP1, CUX1, SSBP2, DHRS3, RPL39L, CYP1A1, SIRT3, OLFML2B, HP, SLC16A6, NR3C1, CPT1A, ZDHHC11, HIVEP2, SPRR3, PTX3, DEFB1, NCBP2,
TMEM100, PSAT1, CCN2, TNS3, PRTN3, S100A9, GPSM2, CCND1, CD163, SLC2A10, FBXO11, TFDP2, IL1R1, CPB1, ID3, S100A8, YME1L1, ARPP21, ZHX2, USP25, SLC25A14, YBX3, TM4SF1, ANGPTL2, KLF6,
SCGB1A1, DKK1, PPP2R5C, RPS4Y1, SCNN1A, LPP, EMP1, POR, LRIG1, GPR88, GPRC5A, FUS, BPHL, IGFBP5, SLIT2, ITGA8, ECM1, NAMPT, PRAME, SH3BP4, SFTPC, DDAH2, TFAP2C, MAMLD1, CYP4F3,
EZR, ATP2B1, LEPROT, RAPGEF2, RPS6KA2, TPSB2, FGF13, CIAO3, MID1, PF4, VTCN1, ASNS, CRABP2, CLMN, VPREB3, AQP9, TMPRSS11E, RND3, STC1, NFATC3, STK32B, CHI3L1, DDX3Y, HPSE, LTBP1,
MYC, DACH1, MYLK, IFT57, TCF4, CA12, CTTN, ENG, TSC22D1, RERE, CYB5A, ASAP3, NOTCH3, IFT122, SFTPB, MAP7, KCNS3, EFEMP1, CENPF, RELB, GLO1, ZNF586, SELENOP, SEMA3A, WIF1,
RMND5A, FCN3, IGFBP2, IFITM2, SLC7A11, KIF5B, RALBP1, OPN3, SPP1, BCL3, COMT, TKTL1, CLU, RAB13, TSPAN7, EPB41L4B, ABCC5, EIF1AY, CD9, DGKD, BCAM, ANO3, HTRA2, PER1, NDUFV2,
NOTCH1, CAVIN2, ELANE, TNFRSF1A, CLEC5A, SFTPA2, ADIRF, NRN1, SAT1, KDM5D, CD19, DNMBP, STOM, CXCL8, PDGFC, KANK2
